Organism: Homo sapiens
Source: Harmonizome dataset LINCS L1000 CMAP Signatures of Differentially Expressed Genes for Small Molecules
Set type: small molecule perturbation
Association: gene-small molecule associations by differential expression of gene following small molecule perturbation
Measurement: gene expression by L1000 assay

Increased expression (65):
- 1060P11.3
- AAMDC (adipogenesis associated Mth938 domain containing)
- ACTA1 (actin alpha 1, skeletal muscle)
- AEBP1 (AE binding protein 1)
- AIF1 (allograft inflammatory factor 1)
- AMDHD2 (amidohydrolase domain containing 2)
- ASPN (asporin)
- CD59 (CD59 molecule (CD59 blood group))
- CDK2AP1 (cyclin dependent kinase 2 associated protein 1)
- CFB (complement factor B)
- CHPT1 (choline phosphotransferase 1)
- CLIC5 (CLIC family member 5)
- COL6A1 (collagen type VI alpha 1 chain)
- COQ8A (coenzyme Q8A)
- CPVL (carboxypeptidase vitellogenic like)
- CXCL12 (C-X-C motif chemokine ligand 12)
- CXCL5 (C-X-C motif chemokine ligand 5)
- CXCL8 (C-X-C motif chemokine ligand 8)
- EIF5A (eukaryotic translation initiation factor 5A)
- FKBP10 (FKBP prolyl isomerase 10)
- G0S2 (G0/G1 switch 2)
- GOLM1 (golgi membrane protein 1)
- GPM6A (glycoprotein M6A)
- H1-0 (H1.0 linker histone)
- HACD1 (3-hydroxyacyl-CoA dehydratase 1)
- HBD (hemoglobin subunit delta)
- IFITM1 (interferon induced transmembrane protein 1)
- IGF1 (insulin like growth factor 1)
- ITM2C (integral membrane protein 2C)
- KHDRBS3 (KH RNA binding domain containing, signal transduction associated 3)
- LAGE3 (L antigen family member 3)
- LAPTM4B (lysosomal protein transmembrane 4 beta)
- LPL (lipoprotein lipase)
- LXN (latexin)
- MAP7 (microtubule associated protein 7)
- MYL6B (myosin light chain 6B)
- PAPSS2 (3'-phosphoadenosine 5'-phosphosulfate synthase 2)
- PCOLCE2 (procollagen C-endopeptidase enhancer 2)
- PPIC (peptidylprolyl isomerase C)
- PXDN (peroxidasin)
- QPRT (quinolinate phosphoribosyltransferase)
- RAB2A (RAB2A, member RAS oncogene family)
- RARRES2 (retinoic acid receptor responder 2)
- RBKS (ribokinase)
- RPL39L (ribosomal protein L39 like)
- RRAGD (Ras related GTP binding D)
- S100A7 (S100 calcium binding protein A7)
- SCD (stearoyl-CoA desaturase)
- SERPINE2 (serpin family E member 2)
- SET (SET nuclear proto-oncogene)
- SLC26A2 (solute carrier family 26 member 2)
- SLC35A3 (solute carrier family 35 member A3)
- SORBS1 (sorbin and SH3 domain containing 1)
- SORT1 (sortilin 1)
- SPINT2 (serine peptidase inhibitor, Kunitz type 2)
- SPON1 (spondin 1)
- TIMP3 (TIMP metallopeptidase inhibitor 3)
- TNNC1 (troponin C1, slow skeletal and cardiac type)
- TOR1A (torsin family 1 member A)
- TP53I3 (tumor protein p53 inducible protein 3)
- TPM1 (tropomyosin 1)
- TPM2 (tropomyosin 2)
- TUSC3 (tumor suppressor candidate 3)
- WASF3 (WASP family member 3)
- ZNF91 (zinc finger protein 91)

Decreased expression (81):
- ALOX15B (arachidonate 15-lipoxygenase type B)
- AMIGO2 (adhesion molecule with Ig like domain 2)
- AUTS2 (activator of transcription and developmental regulator AUTS2)
- BAMBI (BMP and activin membrane bound inhibitor)
- BASP1 (brain abundant membrane attached signal protein 1)
- BTG1 (BTG anti-proliferation factor 1)
- BTG2 (BTG anti-proliferation factor 2)
- CANT1 (calcium activated nucleotidase 1)
- CCNE2 (cyclin E2)
- CCNG2 (cyclin G2)
- CCR7 (C-C motif chemokine receptor 7)
- CDC25A (cell division cycle 25A)
- CDCA4 (cell division cycle associated 4)
- CDK5R1 (cyclin dependent kinase 5 regulatory subunit 1)
- CDKN1B (cyclin dependent kinase inhibitor 1B)
- CEBPA (CCAAT enhancer binding protein alpha)
- CEBPB (CCAAT enhancer binding protein beta)
- CEBPD (CCAAT enhancer binding protein delta)
- CHIC2 (cysteine rich hydrophobic domain 2)
- CRKL (CRK like proto-oncogene, adaptor protein)
- CSNK1E (casein kinase 1 epsilon)
- CXCL11 (C-X-C motif chemokine ligand 11)
- DDIT4 (DNA damage inducible transcript 4)
- DNAJB1 (DnaJ heat shock protein family (Hsp40) member B1)
- EGR2 (early growth response 2)
- ENC1 (ectodermal-neural cortex 1)
- FBXO5 (F-box protein 5)
- GATA2 (GATA binding protein 2)
- GATA3 (GATA binding protein 3)
- GBP1 (guanylate binding protein 1)
- GDF15 (growth differentiation factor 15)
- GIMAP4 (GTPase, IMAP family member 4)
- HERPUD1 (homocysteine inducible ER protein with ubiquitin like domain 1)
- HIC2 (HIC ZBTB transcriptional repressor 2)
- HOPX (HOP homeobox)
- IER2 (immediate early response 2)
- IER5 (immediate early response 5)
- IGKV4-1 (immunoglobulin kappa variable 4-1)
- IGL (immunoglobulin lambda locus)
- KCNJ16 (potassium inwardly rectifying channel subfamily J member 16)
- KLF4 (KLF transcription factor 4)
- KRT15 (keratin 15)
- LRIF1 (ligand dependent nuclear receptor interacting factor 1)
- MAFB (MAF bZIP transcription factor B)
- MAT2A (methionine adenosyltransferase 2A)
- MTSS1 (MTSS I-BAR domain containing 1)
- MYC (MYC proto-oncogene, bHLH transcription factor)
- N4BP2L2 (NEDD4 binding protein 2 like 2)
- NAV3 (neuron navigator 3)
- NEFL (neurofilament light chain)
- NUP153 (nucleoporin 153)
- PEX11A (peroxisomal biogenesis factor 11 alpha)
- PIK3IP1 (phosphoinositide-3-kinase interacting protein 1)
- PIK3R3 (phosphoinositide-3-kinase regulatory subunit 3)
- PLAGL2 (PLAG1 like zinc finger 2)
- PMAIP1 (phorbol-12-myristate-13-acetate-induced protein 1)
- POU2AF1 (POU class 2 homeobox associating factor 1)
- PRR15L (proline rich 15 like)
- RHOB (ras homolog family member B)
- RIMS3 (regulating synaptic membrane exocytosis 3)
- RRAS2 (RAS related 2)
- SEMA4C (semaphorin 4C)
- SERPINB2 (serpin family B member 2)
- SERTAD2 (SERTA domain containing 2)
- SESN1 (sestrin 1)
- SGK1 (serum/glucocorticoid regulated kinase 1)
- SNAP25 (synaptosome associated protein 25)
- SOX9 (SRY-box transcription factor 9)
- SPP1 (secreted phosphoprotein 1)
- SRC (SRC proto-oncogene, non-receptor tyrosine kinase)
- TBP (TATA-box binding protein)
- TFAP2A (transcription factor AP-2 alpha)
- TGIF1 (TGFB induced factor homeobox 1)
- TMEM243 (transmembrane protein 243)
- TNFSF10 (TNF superfamily member 10)
- TOB2 (transducer of ERBB2, 2)
- TSC22D3 (TSC22 domain family member 3)
- TUBA4A (tubulin alpha 4a)
- VEGFA (vascular endothelial growth factor A)
- ZFP36L1 (ZFP36 like 1 zinc finger CCCH-type)
- ZNF432 (zinc finger protein 432)

Gene set: BRD-K13390322_AT-7519_LNCAP_3_h_0.37_um
